Gene set: Cingulate (Cck+), Somatosensory (Cck+) And LGN Interneuron Gene Module PMID19638972
Species: Mus musculus
Database: Enrichr library HDSigDB Mouse 2021
Study: PMID:19638972
Set type: gene signatures collected for Huntington's disease research
Resource: https://www.hdinhd.org/

Genes (106):
Aak1, Abhd6, Adrb1, Ampd2, Anp32e, Arrb1, Atp11a, Bcar1, C1qtnf4, Cacng5, Camk1, Ccdc88c, Cd68, Cerk, Cgref1, Col6a1, Cpeb2, Cx3cl1, Ddx18, Denr, Derl2, Dnaja4, Dph1, Dpysl4, Enah,
Eno3, Entpd7, Fbxo31, Fdx2, Fhl1, Fkbp1a, Fryl, Gmpr, Gng13, Gpsm1, Grb10, Grb14, Grk5, Hes6, Hipk2, Ier5, Igdcc4, Igf1, Inhba, Iqgap2, Jmjd1c, Kras, Letmd1, Lin7b, Lnx1,
Lpin1, Med12l, Mrtfa, Mtfp1, Myo5b, Napg, Npc1, Npr3, Obsl1, Ovca2, Ovgp1, Pbdc1, Pex13, Pgp, Plekha2, Pop5, Pou3f1, Prkd3, Prkra, Qpct, Rcn2, Resp18, Rgs16, Rgs8, Rif1,
Riox2, Rrp1b, Satb2, Sema3a, Sfxn1, Shisa5, Simc1, Slco3a1, Smarca4, Socs2, Srsf1, Stat5b, Syn2, Tanc1, Thy1, Tle2, Tmcc2, Tmem14c, Tmem209, Tspan13, Ube3c, Ugp2, Unc5b, Uvrag, Uxs1,
Vapb, Vmp1, Vstm2b, Wnk2, Zbtb17, Znrf1
